Organism: Homo sapiens
Source: Enrichr library RNAseq Automatic GEO Signatures Human
Set type: genes differentially expressed between conditions of a GEO RNA-seq study

Up-regulated or higher (250):
AARSD1, AC002398.9, AC004556.1, AC037459.4, AC110615.1, AIP, AKR1B1, AKR1C1, AKR1C2, ALYREF, ANAPC15, AP1S1, AP4M1, ARL6IP4, ASPHD1, ATG101, ATP5MK, ATP5PD, ATP5PF, ATP5PO, BAD, BCAM, BEND5, BRMS1, BUD31,
C11orf98, C1orf35, CALB2, CCDC107, CCDC12, CCDC124, CCDC167, CCDC28B, CD63, CETN2, CH17-124M20.1, CHLSN, CIB2, CISD3, CITED1, CLIC1, COMMD6, COQ5, COX5B, COX6C, CPT1B, CRADD, CTA-963H5.5, CTB-50L17.10, CTD-2192J16.22,
CTD-2369P2.12, CUEDC2, CUTC, DCTPP1, DDAH2, DDX28, DHRS3, DOK1, DPY30, DTD1, DTNBP1, EBP, ECHS1, EDF1, EEF1GP1, ELP6, EMID1, EPHB6, ETFB, FABP7, FAM90A24, FDPS, FDX2, FIS1, FKBP2,
FKBPL, FMC1, FN3KRP, FO538757.1, GABRD, GADD45A, GCHFR, GLYCTK, GPAA1, GPANK1, GPR162, GSTO1, HEXIM2, HMOX2, HOMER3, JPT1, JSRP1, KAT5, KDM8, KLHDC3, KLHDC8B, LAMTOR4, LENG1, LSM3, LSM4,
LY6G5B, MCRS1, MEA1, MED18, MICOS13, MMEL1, MOB2, MRPL20, MRPL23, MRPL28, MRPL48, MRPL51, MRPL54, MRPS12, MRPS28, MTG1, MUC12, MYDGF, MYL6B, NAPRT, NCAPH2, NDUFA1, NDUFA8, NDUFAB1, NDUFB10,
NDUFB3, NDUFB8, NDUFB9, NDUFC2, NDUFS3, NDUFS4, NDUFS6, NEDD8-MDP1, NEIL2, NELFE, NFU1, NHP2, NMRAL1, NOL3, NSUN5P2, NTHL1, NTS, NUDT2, OGFR, OVCA2, PALM, PDCD2L, PDIA2, PET100, PIH1D1,
PMF1, PMM1, PMVK, POLR2H, POLR3GL, PPOX, PPP1CA, PRDX5, PRKCSH, PSMB1, PSMB3, PSMC3, PSMD13, PSMG3, PSPN, QPRT, RABGGTA, RANGRF, RASSF1, RBFA, RBP1, RCC1L, RGS10, RGS2, RIMBP3,
RP1-130H16.18, RP11-159J3.1, RP11-257K9.8, RP11-2C24.9, RP11-326A19.5, RP11-343C2.11, RP11-34P13.15, RP11-452N17.1, RP11-572P18.1, RP13-608F4.5, RPA2, RPL17, RPL21, RPL21P119, RPL24, RPL34, RPL37A, RPL39, RPL39L, RPL9, RPL9P8, RPS10, RPS19BP1, RPS9, SARNP,
SCG5, SDHAF2, SDHAF4, SEC11C, SEC61G, SERP2, SERPINB6, SIAE, SLC26A10P, SLC35D2, SLIRP, SNCG, SNF8, SNX11, SSU72, STK11IP, STMN4, STRA13, SURF1, SYP, TAC1, TADA3, TARBP2, TCEAL7, TEX264,
TFPT, THAP3, TMOD1, TMSB10, TMSB15A, TMSB4X, TOMM22, TOMM7, TXN, UBE2F-SCLY, UQCC4, UQCR11, UQCRC1, UQCRFS1P1, UXT, WDR74, YIPF2, YJU2, ZACN, ZGPAT, ZMAT5, ZNF177, ZNF32, ZNF622, ZNHIT1

Down-regulated or lower (250):
AKAP11, SPRY4, MED13L, TEAD1, TCAF1P1, RP3-382I10.7, TRRAP, RP5-1022E24.6, QKI, EP400, CH17-296N19.1, AL135787.1, RORA, SLC6A2, EDEM3, SHPRH, COL4A1, SCN3A, BTAF1, FAT3, TCF12, TMEM47, HERC2P3, CHM, ZBTB20,
PCDHGB1, CSMD2, DENND4A, BPTF, WWC1, SHC3, NHS, PCDH7, HIPK1, MED12L, SRCAP, LCOR, KMT2A, ICE1, SMG1, CLVS1, FNIP2, TET2, NACC2, IGSF9B, ITGAV, ALMS1, LTN1, HECTD4, RP11-235E17.2,
P4HA3, DICER1, NCOR1, PTAR1, FRMD4A, MYCBP2, TRIM33, ERCC6L2, SAMD4A, KIF5B, EPHA4, HSPG2, PALS1, H3C15, ROCK1, ABCA1, GRM7, DNM1P51, AFF4, SYN3, FAT1, MN1, AL034550.1, PLXNA4, MAP3K2,
OGT, HIPK2, PRDM10, EP300, BDP1, CRIM1, ZNF148, CNGB1, CNTN5, TET3, VPS13D, PTPRD, AJAP1, ANKRD26, RAPH1, OPCML, APC, AHNAK, ASH1L, BEND4, MYOF, KMT2D, SMCHD1, CHKB-CPT1B, DMXL1,
ATP11C, IGFBP5, KAT6A, ACTBL2, TACC1, RP11-123K3.4, LRP4, CHD9, SORL1, ANK3, ZNF236, PDLIM5, KCNJ10, TTC14, THBS1, ARID5B, HCFC2, SHANK2, COL4A5, CSMD1, PCLO, CEP350, C1QTNF3-AMACR, RBM20, CP,
LRP1B, AGO2, MTCL3, N4BP2, SPEN, SMAD5, PHIP, SORBS1, SCN2A, FN1, UBR3, AHNAK2, ACTA2, ARFGEF3, PRUNE2, TAOK1, ZFC3H1, SLC1A3, SPRED1, HIPK3, VPS13A, TSPAN12, RANBP2, NFASC, ARID1A,
AFF2, DGKI, FOXO3B, BIVM-ERCC5, ONECUT2, SLC12A4, BTBD8, CBL, BIRC6, C1QL3, WWTR1, ATXN1, SSH2, CKS1BP3, RP11-379K17.5, EMSY, KCNH7, MTND5P10, ANKHD1-EIF4EBP3, LRP6, POTEE, CHAT, NDST4, TCF4, RP1-37E16.12,
COL5A2, NAV3, XYLT1, TNPO1, CPEB2, EPAS1, RNF6, RSF1, RSBN1, TPR, UBR5, JMJD1C, RBM33, CNTNAP5, RP3-403A15.5, ETV4, PCDH11X, AC009133.22, ARHGAP32, PCDH19, AKAP9, HERC2, ZSWIM6, ZCCHC24, RNF150,
SYNE1, NPIPB3, ARHGAP12, PDZD8, MGA, OSBPL8, SLC5A3, RP11-529K1.3, KATNAL1, ASXL2, TIMP3, DST, MFAP3, ONECUT1, SACS, GPC4, TNFRSF10B, SLC4A4, ZKSCAN8, CCDC88A, GLIPR1, SRRM4, CADM2, ZNF827, GRIK4,
WDR7, RASAL2, AC010646.3, ZNF804A, MINAR1, DIP2A, NAV2, SETBP1, GSTM1, AMOTL1, CHD8, VCAN, EEA1, CCND1, SLC2A13, RP11-603B24.2, BSN, PTCH1, MIB1, PLXNA2, CCN1, SDK2, H3C14, WNK1, TECRP2

Gene list: Chd8 Elk1 Cooperativity Mapk GSE141085 1
Study: GSE141085
